Set: CPC004 HCC515 6H-prednisolone hemisuccinate-10.0
Species: Homo sapiens
Database: Enrichr library LINCS L1000 Chem Pert
Set type: genes differentially expressed after treatment with a drug or compound
Resource: https://clue.io/

Up-regulated or higher (58):
- ADGRG1 (adhesion G protein-coupled receptor G1)
- ADRA2A (adrenoceptor alpha 2A)
- ALG8 (ALG8 alpha-1,3-glucosyltransferase)
- AMDHD2 (amidohydrolase domain containing 2)
- ANXA7 (annexin A7)
- ARFIP1 (ARF interacting protein 1)
- ARHGAP33 (Rho GTPase activating protein 33)
- ARID5B (AT-rich interaction domain 5B)
- ATF4 (activating transcription factor 4)
- AURKA (aurora kinase A)
- BTBD2 (BTB domain containing 2)
- C11orf71 (chromosome 11 open reading frame 71)
- CACTIN (cactin, spliceosome C complex subunit)
- CAPN10 (calpain 10)
- CASKIN2 (CASK interacting protein 2)
- CCDC59 (coiled-coil domain containing 59)
- CD80 (CD80 molecule)
- CLCNKB (chloride voltage-gated channel Kb)
- CLSTN3 (calsyntenin 3)
- CNOT6 (CCR4-NOT transcription complex subunit 6)
- COPZ2 (coat protein complex I subunit zeta 2)
- CYP1A2 (cytochrome P450 family 1 subfamily A member 2)
- CYTH1 (cytohesin 1)
- DNAJA2 (DnaJ heat shock protein family (Hsp40) member A2)
- DNPEP (aspartyl aminopeptidase)
- DSG2 (desmoglein 2)
- DYRK1B (dual specificity tyrosine phosphorylation regulated kinase 1B)
- EAF2 (ELL associated factor 2)
- EHD2 (EH domain containing 2)
- EID1 (EP300 interacting inhibitor of differentiation 1)
- ERG (ETS transcription factor ERG)
- FAH (fumarylacetoacetate hydrolase)
- GLO1 (glyoxalase I)
- HBB (hemoglobin subunit beta)
- HS3ST3A1 (heparan sulfate-glucosamine 3-sulfotransferase 3A1)
- IFT81 (intraflagellar transport 81)
- ITGA7 (integrin subunit alpha 7)
- KLHL20 (kelch like family member 20)
- LAP3 (leucine aminopeptidase 3)
- LGI1 (leucine rich glioma inactivated 1)
- MAGI1 (membrane associated guanylate kinase, WW and PDZ domain containing 1)
- MAP7D1 (MAP7 domain containing 1)
- NPHP4 (nephrocystin 4)
- NT5C (5', 3'-nucleotidase, cytosolic)
- PCM1 (pericentriolar material 1)
- PDIA5 (protein disulfide isomerase family A member 5)
- PRCP (prolylcarboxypeptidase)
- RIPOR1 (RHO family interacting cell polarization regulator 1)
- RNH1 (ribonuclease/angiogenin inhibitor 1)
- SMNDC1 (survival motor neuron domain containing 1)
- SPATA6 (spermatogenesis associated 6)
- SPATA7 (spermatogenesis associated 7)
- TAF4 (TATA-box binding protein associated factor 4)
- TGM2 (transglutaminase 2)
- TIPARP (TCDD inducible poly(ADP-ribose) polymerase)
- TMEM94 (transmembrane protein 94)
- TRIM13 (tripartite motif containing 13)
- WIPF2 (WAS/WASL interacting protein family member 2)

Down-regulated or lower (69):
SPAG7, ADCK2, ARFGAP1, WASF3, LHX1, ABCA5, RAC2, CARMIL1, MELK, CREM, CIB2, CEP135, ANAPC5, CAT, NR0B1, DCAF8, ACSBG1, CDX1, DLEC1, SEMA3B, FAM149B1, CCHCR1, GYG2, PEX5, B3GALT1,
BIN3, ERLIN1, EHD3, CLN8, CDHR1, ALDH18A1, NR0B2, OGFRL1, NPAS2, GRIN1, GAS2, ATP6V1C1, ATXN7L1, NPDC1, CEBPB, GPLD1, GPRASP3, WASHC3, ARMC9, CDC16, MPC2, XBP1, P4HA2, MVB12B, BHLHE40,
SH3BP5, TFAP2A, SZRD1, CHST3, ODR4, CDH6, CALU, GPR63, PRLH, DNASE1L1, FDFT1, PNMA2, CHD5, MPP3, HFE, COLGALT2, NOX4, WDR26, ATP5F1D
